Organism: Homo sapiens
Source: Harmonizome dataset Carcinogenome Chemical Perturbation Carcinogenicity Signatures
Set type: small molecule perturbation
Association: gene-small molecule perturbation associations by differential expression of gene following small molecule perturbation
Measurement: gene expression by L1000 assay

Increased expression (169):
CDPF1, RGS2, INPP1, CEMIP2, DNAJB2, FHL2, DUSP14, STXBP1, DDB2, POLD4, CCDC92, MICALL1, GRN, TICAM1, SKIC2, ZMAT3, LRP10, SPTAN1, ATXN2, SLC2A6, INPP4B, RALGDS, WIF1, BLCAP, SPATA20,
ELAC2, PTPN1, SESN1, CALCOCO1, MVP, FDXR, VAT1, PLA2G15, TBC1D3G, DYRK3, MINDY1, HSD17B10, TNFRSF10B, PLK3, PYGL, UBQLN2, AEN, XPC, FOXO4, NUDT9, LOC102724428, TRIAP1, CNRIP1, GNAI1, GSTZ1,
TIMM17B, BAX, TXLNA, SLC50A1, ABCC5, CHIC2, DUSP4, LRFN4, CERK, ATP7B, NIPSNAP1, SATB1, HSPA4L, INTS3, TERF2IP, IPPK, ZDHHC11B, KIF5C, FOSB, SEMA3B, ORMDL2, HECTD3, ADGRE5, SH3GLB2, PHLDA3,
SS18L1, STX4, ATP6AP1, MYH9, ABCF3, TRIM22, DYNC1I2, PRCP, COL4A1, EPHA2, BSDC1, FXR2, UBA1, DUSP5, TPCN1, GIPC1, STAT1, MCOLN1, OLA1, RRAGA, PRAF2, TENT2, DDA1, YIPF1, IFI27,
TMEM59, GAA, FAM50A, VGLL4, ABHD4, FAT1, LCAT, LTBR, RPS27L, SIN3B, NACC2, STAT3, CTSL, HERC6, HDAC7, FSTL3, FURIN, ADO, TNFAIP1, MOAP1, P4HA2, STAMBP, CNDP2, SEC14L2, CSNK1E,
ECHDC2, PORCN, CTF1, KPTN, ATOSB, DVL1, CCDC51, PPP2R5B, HMBOX1, ECD, FAM222B, CLBA1, ITPKC, MAGED2, SLC6A14, PARP12, TTC4, PRDX1, DUSP10, ITGAV, FOSL2, PIGG, POMGNT1, RAB5B, MICAL1,
NOP2, AVPI1, GNAI2, BTG2, SETD1A, WHRN, OXSR1, ARAP1, DHCR24, ISG15, ADRB2, SMG8, S100A11, DDB1, HBEGF, CNPPD1, TNS4, BLVRA, DVL3

Decreased expression (256):
CCNB2, UBE2C, PSRC1, CDC20, LBR, PLK1, CCNA2, KIF20A, TOP2A, ASPM, BIRC5, KIF4A, CDK1, OIP5, KIF15, HMMR, KIF14, CBR3, KIF11, ITGAE, SPC25, DEPDC1, CENPA, TOPBP1, EZH2,
MAD2L1, FOXM1, FBXO5, HJURP, CENPE, AURKA, DLGAP5, CDCA3, NEK2, STMN1, CDCA8, PIMREG, TTK, NUSAP1, CCNB1, MKI67, MYBL2, NDC80, CDC45, LMNB1, BUB1B, AURKB, YKT6, CDC25C, DCK,
WASHC5, PRC1, ARHGAP11A, PPP2R3C, PARPBP, NCAPH, RFC2, NEIL3, CEBPD, KIF18A, CDKN3, KIF23, NCAPG2, MCM3, CEP55, RAD51AP1, DEK, HMGB2, PTTG1, TRMT5, TROAP, POLE2, ATAD2, RACGAP1, SKA1,
FIRRM, TRDMT1, TK1, CCNF, KIF18B, HMGN2, ERCC6L, G3BP1, CENPN, PBK, SHCBP1, CENPI, WDHD1, TMPO, RBL1, HADH, P2RX5, DBF4, CENPQ, MANEA, TMEM109, NUP85, FANCI, CDT1, BORA,
SPAG5, H1-10, EPB41L2, DNMT1, MTHFD2, PHGDH, TPX2, TAF5, DSCC1, KIF22, DSG2, PLK4, METTL4, BUB1, NR2F1, ECT2, RPA3, NCAPD2, STIL, ITGB3BP, GINS3, SMAD9, H2AZ2, ZMIZ1, CEP192,
VAV3, TACC3, GPR65, EXO1, ARHGAP15, TMA16, SMC4, SNCA, VPS28, GHR, CENPF, ASF1B, GMNN, FAIM, RFWD3, BZW2, E2F8, KIFC1, LSM5, PRRX1, CKS1B, FOXL2, NUCKS1, CEACAM8, MCM7,
TRAIP, ICE2, GTSE1, USP39, CD96, MCM5, DARS2, YEATS4, DPYD, FZD7, WDR76, DDIT4, ATG5, CENPO, CHEK1, ELOVL6, EIF5A2, CAMK4, EVI2B, SUV39H1, RAD51, RAD21, MCMBP, CDC6, RNASE4,
RIPPLY2-CYB5R4, CLEC5A, DENND1C, MCM10, SPDL1, CENPS-CORT, PTGER2, CADPS2, GINS2, USP1, POLK, DTYMK, HMGN1, CLN6, MCM9, INCENP, BPI, NUBP2, IL18RAP, BRCA1, VRK1, NUP133, CDCA4, CACNA2D1, HAUS4,
PDGFRA, DHFR, CHAF1B, DNM1, CD2, SRBD1, PARP1, MCM4, PITX2, REXO5, RAD54B, PMCH, ZWINT, PAPSS2, TTC33, ID4, NEMP1, FGD2, EXOSC9, ZBED8, PARP2, OSGEP, MAP2K5, SUSD5, NID2,
PCOLCE2, CENPU, NRF1, CD302, PPID, TDO2, NSMCE4A, NETO2, MIMS2, NCAPG, XRCC4, TKT, B4GALNT1, PSMC3IP, AUNIP, TYW2, NPL, CCR5, DFFB, RAD51B, ESPL1, SUV39H2, ANKMY2, SSBP2, SNX15,
EXOSC8, CDC40, RAG2, HOXA2, CEP97, CLDN8

Gene set: CRCGN015_MCF10A.WT.HP_24H:L01
aflatoxin-b1 96.31 um perturbation at 24 h in MCF10A.WT.HP (Carcinogenome)
